# CPC013 SKB 24H-BRD-K18163752-10.0

Organism: Homo sapiens
Source: Enrichr library LINCS L1000 Chem Pert
Set type: genes differentially expressed after treatment with a drug or compound
Resource: https://clue.io/

Up-regulated or higher (120):
ALG8, ANPEP, TRAPPC3, AMACR, CRK, SH3BP5, ZSWIM1, TPM1, HRH3, RRP8, CACYBP, CCNE2, GCAT, MCOLN1, CCR3, CDHR1, DDX19A, CLDN7, FBN1, NUBP2, TLX2, VCAM1, PRKAG2, FSCN1, FRS3,
ARID1A, LOXL1, ASMTL-AS1, CRISP3, PTK2B, GAPDH, CRTAP, CRY2, ACTG1, B4GALT6, MPC2, ACTL7B, CYP2J2, ANK2, THAP11, KHSRP, DTL, CD84, GYG2, CPA4, HLF, ACTN2, ANP32A, CYB5A, PRB1,
DNMT3L, MELK, RPA2, CGGBP1, ACP2, ELF5, C5, CD40, CACNA1D, CRISP2, EPN2, ERLIN1, ATP1A1, GYPA, PMM2, DCTN5, AKAP13, CCND1, RPL39L, MBNL2, CAT, GUCY1B1, VEGFA, CHST5, B3GALT1,
DTX3, ACP1, CSNK1G1, ZNF287, MNAT1, ANGPT2, EDAR, BABAM2, GADD45A, ACAT1, BAX, CEP104, UBQLN2, KRT8P12, DDX3X, GDI2, AURKA, KCNJ12, NXT1, CCL25, SIRT3, ARHGEF3, ERAP1, NFIB, HSPH1,
GRTP1, KIAA0753, CHD3, NPC1, AQP5, CRTC3, CROCC, BCAS3, ATP11B, CENPN, ADAM20, CASP6, SYNGR3, AZGP1P1, ACTL8, RBM15B, ALOX15, EPB41L2, HPRT1, ADD3

Down-regulated or lower (127):
HS6ST1, FERMT2, ERC2-IT1, SHC1, SCYL3, ABCC6, MAPKBP1, CDKN2D, SHTN1, SYNRG, FH, NALF2, HAT1, HLA-DMA, NOS2, LARP1, EIF1AX, NRP1, JMJD7, PHC1, PTPRC, PIGF, CD164, BAD, OR10J1,
DPT, AKTIP, ATP8B2, ETF1, FRYL, AOX1, DPY19L2P2, CDC14B, KAT8, PMS2P1, MFNG, COIL, TAPBPL, ELSPBP1, ADO, EFCAB11, ATOSB, CTNND1, OGDH, NR3C1, ACAA2, NEU2, GFPT1, ADCY9, KNOP1,
BCLAF1, FRMPD4, ZYX, ADAM17, BMAL1, NRSN2, ECPAS, NR2E3, DYNC1LI2, CDC45, CACNB1, GAPDH, ETAA1, PIGB, AURKA, TEAD3, CALHM2, ZZEF1, POP4, COCH, KIFBP, IGF2R, CADM4, CSGALNACT2, HMOX1,
PPP1CA, AFF1, ZNF362, APOA1, FXYD7, LINC01565, ISG20, COPZ1, HTR5A, NRXN1, HBB, EPAS1, SYTL2, CDK16, NRTN, NR0B1, CHL1, CMA1, BRD3OS, SMYD3, IGFBP1, CHRNG, CHIC2, ABCF3, KLHL20,
IL1R1, CHRNA4, ZSCAN16, TCF12, CYP51A1, ZSCAN12, CALD1, NUP133, IFT81, PVR, MPZL1, KIAA0319L, ARHGAP33, AK2, HAUS7, PLEKHH3, GRK6, GTF3C2, PPIA, EXOG, FMO2, NPAS1, CLN5, IL22RA1, ID4,
IGFALS, TIMM17B
